Organism: Homo sapiens
Source: Enrichr library LINCS L1000 Chem Pert
Set type: genes differentially expressed after treatment with a drug or compound
Resource: https://clue.io/

Up-regulated or higher (95):
- AASS (aminoadipate-semialdehyde synthase)
- ABR (ABR activator of RhoGEF and GTPase)
- ACTG1 (actin gamma 1)
- ADCY2 (adenylate cyclase 2)
- ADCY9 (adenylate cyclase 9)
- ADH5 (alcohol dehydrogenase 5 (class III), chi polypeptide)
- AKAP8L (A-kinase anchoring protein 8 like)
- ALDOB (aldolase, fructose-bisphosphate B)
- AMT (aminomethyltransferase)
- AMZ2 (archaelysin family metallopeptidase 2)
- ANKRD12 (ankyrin repeat domain 12)
- ANP32A (acidic nuclear phosphoprotein 32 family member A)
- APOBEC3A (apolipoprotein B mRNA editing enzyme catalytic subunit 3A)
- APOE (apolipoprotein E)
- ARFIP1 (ARF interacting protein 1)
- ARHGEF3 (Rho guanine nucleotide exchange factor 3)
- ARID1A (AT-rich interaction domain 1A)
- ARIH2 (ariadne RBR E3 ubiquitin protein ligase 2)
- ARL2BP (ARF like GTPase 2 binding protein)
- ASRGL1 (asparaginase and isoaspartyl peptidase 1)
- ATP1A1 (ATPase Na+/K+ transporting subunit alpha 1)
- ATP6V1E1 (ATPase H+ transporting V1 subunit E1)
- AURKB (aurora kinase B)
- AZGP1P1 (AZGP1 pseudogene 1)
- BNC2 (basonuclin zinc finger protein 2)
- C11ORF48
- CALU (calumenin)
- CAPRIN1 (cell cycle associated protein 1)
- CCL25 (C-C motif chemokine ligand 25)
- CCR3 (C-C motif chemokine receptor 3)
- CD81 (CD81 molecule)
- CDH3 (cadherin 3)
- CDHR1 (cadherin related family member 1)
- CLN3 (CLN3 lysosomal/endosomal transmembrane protein, battenin)
- CNMD (chondromodulin)
- COL1A1 (collagen type I alpha 1 chain)
- CRBN (cereblon)
- CYP1A2 (cytochrome P450 family 1 subfamily A member 2)
- CYP2W1 (cytochrome P450 family 2 subfamily W member 1)
- DDB2 (damage specific DNA binding protein 2)
- DDX18 (DEAD-box helicase 18)
- DICER1 (dicer 1, ribonuclease III)
- DKFZP434A062 (uncharacterized LOC26102)
- DRD1 (dopamine receptor D1)
- E2F2 (E2F transcription factor 2)
- EP300 (EP300 lysine acetyltransferase)
- EPOR (erythropoietin receptor)
- ERG (ETS transcription factor ERG)
- ERGIC3 (ERGIC and golgi 3)
- ERLIN1 (ER lipid raft associated 1)
- FBXO9 (F-box protein 9)
- FOXJ2 (forkhead box J2)
- GFI1 (growth factor independent 1 transcriptional repressor)
- GLO1 (glyoxalase I)
- GLRA3 (glycine receptor alpha 3)
- HEBP1 (heme binding protein 1)
- HLF (HLF transcription factor, PAR bZIP family member)
- HLTF (helicase like transcription factor)
- HSPH1 (heat shock protein family H (Hsp110) member 1)
- HUNK (hormonally up-regulated Neu-associated kinase)
- HUS1 (HUS1 checkpoint clamp component)
- INF2 (inverted formin 2)
- ITGA4 (integrin subunit alpha 4)
- JPT2 (Jupiter microtubule associated homolog 2)
- JUN (Jun proto-oncogene, AP-1 transcription factor subunit)
- KIF2C (kinesin family member 2C)
- LAP3 (leucine aminopeptidase 3)
- LOXL1 (lysyl oxidase like 1)
- MAIP1 (matrix AAA peptidase interacting protein 1)
- MAPRE3 (microtubule associated protein RP/EB family member 3)
- MCTP1 (multiple C2 and transmembrane domain containing 1)
- NEUROG3 (neurogenin 3)
- NOX4 (NADPH oxidase 4)
- NPC1 (NPC intracellular cholesterol transporter 1)
- NRL (neural retina leucine zipper)
- NRP2 (neuropilin 2)
- PKP3 (plakophilin 3)
- PLXNA1 (plexin A1)
- PMM2 (phosphomannomutase 2)
- POLD4 (DNA polymerase delta 4, accessory subunit)
- PTK2B (protein tyrosine kinase 2 beta)
- RBM15B (RNA binding motif protein 15B)
- RFPL2 (ret finger protein like 2)
- RFX1 (regulatory factor X1)
- SMC1A (structural maintenance of chromosomes 1A)
- SNCA (synuclein alpha)
- STXBP2 (syntaxin binding protein 2)
- SYNGR3 (synaptogyrin 3)
- TAF4 (TATA-box binding protein associated factor 4)
- TAFAZZIN (tafazzin, phospholipid-lysophospholipid transacylase)
- TANK (TRAF family member associated NFKB activator)
- TBC1D1 (TBC1 domain family member 1)
- TNFAIP8 (TNF alpha induced protein 8)
- UBE2C (ubiquitin conjugating enzyme E2 C)
- UBQLN2 (ubiquilin 2)

Down-regulated or lower (115):
ABCA6, ABCE1, ACOX1, ACTB, ADAM5, AFF1, ALDH1A2, ALDH9A1, ALDOA, ALPL, AMACR, AMD1, ANAPC5, ANKHD1, ANKRD2, APOE, APPBP2, ARHGAP33, ARHGDIB, ASB1, ASF1B, ATP2A3, ATP6V1D, ATXN7L1, AURKA,
BHLHE40, BIN1, BLNK, BLOC1S1, BTN3A1, CA4, CALD1, CALM1, CALR, CAPN3, CAPNS1, CAPRIN1, CASP10, CD164, CD47, CDC14B, CDC16, CDKL5, CES3, CHIC2, CLEC1B, CLEC7A, CNOT4, COPB2, CPNE6,
CRYBB1, CRYZ, CSNK2A1, CSPG4, DCAKD, DDX3X, DEGS1, DLK2, DNAH6, DNMBP, DNPH1, DUSP3, DYRK1B, EID1, EIF4EBP1, ETF1, FERMT2, FOLH1, FOXN1, FZD1, GFI1B, GFPT1, GNPDA1, GORASP2, GPR161,
GRK3, HAUS7, HBB, HCN2, HDAC6, HESX1, HNRNPH3, HNRNPL, IGFBP6, KIFBP, LBR, LSR, MAPKAPK2, MEF2C, MYL9, NAV2, NRP1, NUP133, NUS1P3, OXCT1, PSME2, RAC2, RECK, RETREG2, RPL39L,
RPS16, RUVBL1, SPAG7, TRAPPC6A, TRIM2, ZC2HC1C, ZDHHC6, ZNF589, ZSCAN12, ZSCAN16, ZSCAN18, ZSCAN2, ZWILCH, ZYX, ZZEF1

Set: CPC009 PC3 24H-BRD-K77547920-10.0
